Organism: Homo sapiens
Source: CM4AI KOLF21J CRISPRi Gene Perturbation Atlas, Harmonizome

Up-regulated genes (252):
ABCA13 ABCA4 ABTB1 ACADS ADAMTS15 ADGRG7 ADH5 AGT AJUBA ALDOB ANGPT1 AP2B1 APEX1 APOC4 APOH ARHGAP36 ARR3 ASNS ATG101 BCAS1 BCL2 BHLHE41 BPIFC BTBD19 BTG4
C10orf105 C17orf113 C17orf78 C1orf116 C1QL2 C22orf31 C8orf74 CALHM2 CALHM6 CAMKV CAPN9 CCDC17 CCDC32 CCL17 CCL25 CCR8 CD248 CD86 CEP78 CHAD CHCHD2 CHRD CHRM4 CHRNA10 CHURC1
CIART CIMAP1D CISH CLEC2A CLK3 COL15A1 COMMD3 COPZ2 CPSF4L CRHR1 CRYBB3 CSF1R CWH43 CXCL12 CYB561 CYP3A43 DCT DDX49 DHRS9 DLEC1 DMP1 DNAH11 DSN1 DTL DUSP28
EDRF1 EHF F7 FABP1 FABP9 FAM240C FAM9B FBXO22 FER1L6 FGF23 FIG4 FIGLA FMO3 FNDC7 FOLR2 FOSB FOXP3 FRG2C GABRR3 GALNT9 GALP GAN GARIN1A GBP4 GDPD4
GGN GGT5 GGTA1 GHRH GHRL GIT1 GPR15LG GREB1L GRM2 HACD1 HCCS HEATR9 HEPACAM HES4 HS3ST6 HSD17B14 ICAM5 IDI2 IL36R INO80D ITIH6 IZUMO3 JDP2 KCNF1 KCTD4
KLHL35 KLK15 KRT81 LHX3 LOC124903372 LOXL4 LRRC43 LRRC46 MAB21L2 MATK MB MIOX MIP MSN MT1M MUC7 NANOS3 NAT2 NECTIN4 NOTUM NPIPA8 NPIPA9 NPIPB15 NPY2R NR0B1
NRROS NUTM2G NXPH4 OGFRL1 OR14A2 OR7D2 OR9H1 OR9Q1 P2RX2 PANX1 PBX2 PCDHA13 PCDHB8 PCDHGA2 PCDHGB3 PDCD6 PDE4C PDE6A PGP PHACTR3 PHOSPHO1 PI15 PIP PLA2G4D PLEKHA2
PLG POMC POSTN POU2AF2 PPBP PRDM12 PRPSAP1 PRSS51 PTGES2 R3HDML RBPMS RGPD1 RGS19 RGS20 RIPK1 ROCK1 RP1 RPS26 S100A4 S100B SAMD4A SBSN SCPPPQ1 SCRG1 SEMA3A
SEMA3G SF1 SIK3 SLC11A1 SLC22A8 SLC46A2 SLC6A12 SNTN SPATA20 SPDYE2B SPI1 SPMIP10 SPMIP2 STK31 STMND1 SUN3 SUV39H1 SYSRN SYT15B TBC1D17 TCTN3 TDRD10 TESMIN THEM5 TMEM176B
TMEM179B TMEM245 TMEM275 TMPRSS6 TNFRSF13B TNFSF10 TRIM16 TRIM17 TSSK6 TXNL4A U2SURP UMOD UNG UPB1 UTS2 VWF WNT8B WNT9B ZIC4 ZMYND15 ZNF224 ZNF229 ZNF250 ZNF514 ZNF662
ZNF709 ZP1

Silenced gene: ZNF569
